CRCGN011_HEPG2_24H:O24
Homo sapiens, Harmonizome dataset Carcinogenome Chemical Perturbation Carcinogenicity Signatures

sulfafurazole 1.25 um perturbation at 24 h in HEPG2 (Carcinogenome)

Set type: small molecule perturbation
Association: gene-small molecule perturbation associations by differential expression of gene following small molecule perturbation
Measurement: gene expression by L1000 assay

Increased expression (18):
- AGL (amylo-alpha-1,6-glucosidase and 4-alpha-glucanotransferase)
- SYNE2 (spectrin repeat containing nuclear envelope protein 2)
- NUDT9 (nudix hydrolase 9)
- STK10 (serine/threonine kinase 10)
- LOC122526780 (uncharacterized LOC122526780)
- LCN2 (lipocalin 2)
- MAPKAPK5 (MAPK activated protein kinase 5)
- SSBP2 (single stranded DNA binding protein 2)
- DNAJB2 (DnaJ heat shock protein family (Hsp40) member B2)
- WDTC1 (WD and tetratricopeptide repeats 1)
- ADAT1 (adenosine deaminase tRNA specific 1)
- STX1A (syntaxin 1A)
- RNF167 (ring finger protein 167)
- CALU (calumenin)
- DYRK3 (dual specificity tyrosine phosphorylation regulated kinase 3)
- RABGEF1 (RAB guanine nucleotide exchange factor 1)
- DIP2A (DIP2 acetate--CoA ligase A)
- TIPIN (TIMELESS interacting protein)

Decreased expression (32):
- PGAM4 (phosphoglycerate mutase family member 4)
- LDHD (lactate dehydrogenase D)
- DNM1L (dynamin 1L)
- IARS2 (isoleucyl-tRNA synthetase 2, mitochondrial)
- PPP2R5E (protein phosphatase 2 regulatory subunit B'epsilon)
- EIF5 (eukaryotic translation initiation factor 5)
- THAP11 (THAP domain containing 11)
- DDIT4 (DNA damage inducible transcript 4)
- USP6NL (USP6 N-terminal like)
- GNAS (GNAS complex locus)
- ZMIZ1 (zinc finger MIZ-type containing 1)
- OXA1L (OXA1L mitochondrial inner membrane insertase)
- DHRS7 (dehydrogenase/reductase 7)
- CGRRF1 (cell growth regulator with ring finger domain 1)
- HMGCS1 (3-hydroxy-3-methylglutaryl-CoA synthase 1)
- ALDH7A1 (aldehyde dehydrogenase 7 family member A1)
- TCERG1 (transcription elongation regulator 1)
- ENO1 (enolase 1)
- ACVR2A (activin A receptor type 2A)
- RBM34 (RNA binding motif protein 34)
- RALA (RAS like proto-oncogene A)
- TRIM5 (tripartite motif containing 5)
- NRIP1 (nuclear receptor interacting protein 1)
- CILK1 (ciliogenesis associated kinase 1)
- CLCA4 (chloride channel accessory 4)
- FUT6 (fucosyltransferase 6)
- GJA9 (gap junction protein alpha 9)
- PSRC1 (proline and serine rich coiled-coil 1)
- H2AJ (H2A.J histone)
- RTCB (RNA 2',3'-cyclic phosphate and 5'-OH ligase)
- CPNE3 (copine 3)
- CCNC (cyclin C)
